Organism: Homo sapiens
Source: Harmonizome dataset LINCS L1000 CMAP Signatures of Differentially Expressed Genes for Small Molecules
Set type: small molecule perturbation
Association: gene-small molecule associations by differential expression of gene following small molecule perturbation
Measurement: gene expression by L1000 assay

Increased expression (33):
S100A9, MKNK1, FCER1A, GRB7, 1060P11.3, CHI3L1, MX1, RGCC, GPR37, LYPD3, IGLV2-23, SCGB2A2, TRD, GUSBP11, RRAS2, FGL2, RGS2, RCBTB2, VTCN1, SRGN, TNFSF10, LPAR6, SCGB1D2, HOPX, IFI44L,
ADH1B, SHC1, FRY, JCHAIN, IGKV4-1, TRDV3, CD48, IGHM

Decreased expression (16):
SLC27A2, RFX5, PDCD4, AGR2, PAN2, SLCO1B3, MAP4K4, CRISPLD2, SORD, ALCAM, NOLC1, EPCAM, HSPB8, ADGRG2, ENPP1, SLC37A4

Gene list: BRD-A41301928_-666_MCF7_6.0_h_10.0_um
